Gene set: LJP006 MDAMB231 3H-WYE-125132-3.33
Species: Homo sapiens
Database: Enrichr library LINCS L1000 Chem Pert
Set type: genes differentially expressed after treatment with a drug or compound
Resource: https://clue.io/

Up-regulated or higher (34):
AKR1B10, AMIGO2, ANK2, ANXA1, ARL4C, BCL11A, BHLHE40, CDC25B, CFH, CHRDL1, COQ8A, CXCL5, DRC9, E2F2, F2RL1, FAS, FGF13, FRZB, GRIA2, HLA-DRA, IRS1, ITGAV, JAG1, LRRN3, MAMLD1,
MDFIC, MX2, MYC, PEG3, POSTN, SERPINE2, SPON1, TM4SF1, ZSCAN18

Down-regulated or lower (23):
- ADD3 (adducin 3)
- ANXA3 (annexin A3)
- C1QB (complement C1q B chain)
- CA2 (carbonic anhydrase 2)
- CAMK2N1 (calcium/calmodulin dependent protein kinase II inhibitor 1)
- CDC25A (cell division cycle 25A)
- FUT4 (fucosyltransferase 4)
- GATM (glycine amidinotransferase)
- IL6ST (interleukin 6 cytokine family signal transducer)
- JUN (Jun proto-oncogene, AP-1 transcription factor subunit)
- KRT15 (keratin 15)
- LTF (lactotransferrin)
- MUC1 (mucin 1, cell surface associated)
- PEX11A (peroxisomal biogenesis factor 11 alpha)
- PSTPIP2 (proline-serine-threonine phosphatase interacting protein 2)
- RGCC (regulator of cell cycle)
- RRM2 (ribonucleotide reductase regulatory subunit M2)
- RRS1 (regulator of ribosome synthesis 1)
- SERPINB6 (serpin family B member 6)
- SESN1 (sestrin 1)
- SLC16A3 (solute carrier family 16 member 3)
- SOX9 (SRY-box transcription factor 9)
- TSPAN4 (tetraspanin 4)
